# LJP009 MCF7 24H-BX-795-10

Organism: Homo sapiens
Source: Enrichr library LINCS L1000 Chem Pert
Set type: genes differentially expressed after treatment with a drug or compound
Resource: https://clue.io/

Up-regulated or higher (113):
HMGCS1, KRT81, LUM, CHI3L1, DICER1, ALDH5A1, FCMR, QDPR, CCN2, QPCT, SERPINB9, SLC38A1, GOLM1, TM9SF3, CD55, VNN1, THBS2, XIST, CKAP4, SH3BGRL, H2AC6, CCL20, AQP3, CXCR4, PTP4A3,
TARBP1, ASPN, SRGN, SLPI, CD52, WIPI1, MMD, S100P, PLBD1, PTP4A1, DDIT4, NRCAM, CD47, ZNF91, CEMIP2, SLC5A6, AMDHD2, SOCS2, TFAP2A, SEMA3B, PDE4B, ABCC3, RGCC, MYC, IER3,
CD163, LXN, MFAP5, DCN, BIRC3, LTB, NOTCH1, CD14, DUSP4, PON2, CCR7, CXCL10, RGS1, TMEM45A, HTATIP2, NEBL, NFKBIA, GAA, TACSTD2, ITGB5, MMP7, IFI6, MX1, PERP, SERPINA3,
MXRA5, ATP1B1, CTSK, SOX9, CDK5RAP3, ISG20, TSKU, PPIC, PDCD4, SRPX, P4HTM, AZGP1, SH3BP5, KRT14, TTC3, ABLIM1, RCN3, AIM2, ACSL3, SLC16A6, LEF1, RAP1GAP, SLC7A11, DUSP1, NNMT,
KRT6B, RNASET2, NTRK2, S100A7, NRIP1, COL11A1, SIK1, LPIN1, ECM1, F2RL1, GALNT7, DSP, MAP7

Down-regulated or lower (53):
EFHD2, LSR, CEBPA, SLC75A1, TSPYL5, LDB2, ADI1, MPO, PDLIM1, GINS2, CITED2, EPS8, MAPKAPK5, FEN1, HEBP1, PARP2, TNC, TMSB15A, HPRT1, FXYD6, STMN1, PCNA, COMMD8, CHST2, NREP,
MXRA7, ADGRF5, TLR4, VGLL4, PRPF4, AKR1C1, NIBAN1, HOXC10, ABCF3, C7, IGFBP5, CA12, RACGAP1, CGRRF1, LTF, POLE2, GRWD1, RPA3, LMNB1, NOP56, MYH11, TAGLN2, NUDT11, ID2, PLAAT4,
SERPINA1, NAV3, IGFBP2
